CXCL5
Homo sapiens, Harmonizome dataset CM4AI KOLF21J CRISPRi Gene Perturbation Atlas

chemokine (C-X-C motif) ligand 5. This gene encodes a protein that is a member of the CXC subfamily of chemokines. Chemokines, which recruit and activate leukocytes, are classified by function (inflammatory or homeostatic) or by structure. This protein is proposed to bind the G-protein coupled receptor chemokine (C-X-C motif) receptor 2 to recruit neutrophils, to promote angiogenesis and to remodel connective tissues. This protein is thought to play a role in cancer cell proliferation, migration, and invasion. [provided by RefSeq, May 2013] (NCBI Entrez Gene Database, 6374)

Set type: gene perturbation
Association: gene-gene perturbation associations by differential expression of gene A following perturbation of gene B
Measurement: gene expression by RNA-seq

Increased expression (233):
FGF21, MYBPC3, CDKN2B, DSG3, PDE7B, OLIG2, SSMEM1, SCNN1G, RFPL3, GNAT3, TNFSF14, DDN, SCGN, MS4A4E, SACK1A, IZUMO3, CELF3, AKR1C2, TRIM15, SYBU, RIMBP2, C9orf152, TMEM71, TMEM217, CYP27B1,
ETV2, NPR3, ANXA2R, DBH, SPINT4, MS4A12, ASCL2, GPR179, TMC2, LGALS2, CD69, FABP12, GMNC, NPIPA8, MISP, TREML1, ATOH7, PRDM12, LGALS4, CDCP2, CLEC12A, H4C14, HAO2, CD300LF, SPRR2F,
PKD2L1, SLC2A2, LY6K, ZNF705D, PARVG, CSAG3, CES4A, SPATS1, DUSP29, ERFE, VXN, CIROP, RTL5, MINAR2, PLAAT2, IRAG2, ERVW-1, SYT15, PNPLA1, ARMC12, TM6SF2, ATP13A5, GRXCR1, TBX20, CFHR3,
GJA9, HLX, HRH1, INHBB, PCDHA3, LGALS7B, CDKN2C, CDSN, SLC9A2, MYH13, ULBP1, NR1I3, CBLN2, DAO, PTGDR2, LRRD1, SPATA4, OR3A3, C8orf89, KLK15, FBXO40, FSHR, HSPB9, SAMD5, ANKRD62,
PRSS55, AGR2, ACSM1, CHIT1, GLRB, LRRC3, MBOAT4, F2RL3, ITGBL1, HTR1E, C11orf16, APBB1IP, C3orf18, CCL18, CLRN1, POF1B, CERKL, PPP1R14C, IGFBP7, RGCC, HRCT1, THBD, PRRT1B, ALOX15B, SIGLEC15,
MMP13, DUOXA1, KCNA1, PRR15L, PYY, MMP11, PCDH20, LMX1A, TGM4, OR52N4, VMO1, LRRN4, CACNA2D4, IRAK1BP1, ASAH2, GPR68, ACKR2, PENK, CARD9, PPP1R3G, POTEI, DNAH8, FUT3, GLT6D1, IL33,
RERGL, PLA1A, FARSB, STK32A, AKAP3, ITIH4, CREG2, SIM2, CERS4, PCMT1, MVP, MTMR12, MDFIC, DHFR2, XKR7, SEC14L6, DACT3, MTDH, CORO1B, SLC41A1, PPIL3, OSCAR, ZNF141, PAK5, QPRT,
BUB1, REM2, TECTA, NECAB2, ANKRD63, CCDC183, TET3, ZSCAN22, TMEM213, CPT2, CLIC2, HDGFL2, GPSM1, KLF13, TSHZ1, UCHL5, RNPS1, IGF2R, PHEX, WNT8B, GPR162, ZFP1, USF3, GLCCI1, SIRAL2,
SHC1, SGSM3, DDHD2, ABLIM1, PCDH7, SPIDR, APTX, SSPN, CMTM4, KLKB1, TRAPPC12, LRRIQ1, SLC12A6, TALDO1, CNN3, PLOD3, PPP4R2, FAT3, HDAC2, NXPE3, CELSR1, PPRC1, KIZ, C6orf132, BRD2,
DLGAP5, GGPS1, MFAP2, NMI, KLHL15, MID2, ACSM3, CCDC175

Decreased expression (109):
CPHXL C17orf100 PSORS1C1 SUN3 KANK4 ECM1 SERPIND1 P2RX7 LRRC43 GFI1B CTF1 GAGE10 GREM2 WNK4 ALPK2 DYNLRB2 TAS1R1 TLR7 PANX2 IRF9 SPMIP8 SFXN3 CXCL5 CXCL1 HPGD
CPLX1 CEBPA CASQ1 GABRR1 TPTE2 NT5DC4 WFDC3 LRRIQ3 ISL2 OPTC AMN LYG2 FAM222A ITGAX HSD17B1 DST PMPCA COX4I1 DUSP14 RAP2B FOXI3 SBK2 MASP1 ZNF24 ZNF256
ST8SIA4 MST1R SMOC1 ADCY10 FAM167B ABO ASB2 DISP2 OXSM MBNL1 AIG1 BMPER SLIT1 MT1F PILRA C4orf51 FSTL3 CSRNP1 FST CDA TMEM258 RAC2 RAD54L2 FNDC5 S100A10
PVALEF PON3 LBP TRPA1 AGTPBP1 CNTLN FICD YIPF4 TEDC1 EMC6 SMIM18 ATP8B4 PARD6B GLTP PTPRM MAOA MED8 CMSS1 EDF1 TRAF1 CLK2 AKAP17A ZNF146 GPAM CAAP1
DPY19L3 PTPRE PA2G4 RECQL5 FASTKD5 PUS1 EAF1 SLC25A46 RYBP
